Organism: Homo sapiens
Source: Harmonizome dataset Tahoe Therapeutics Tahoe 100M Perturbation Atlas
Set type: drug perturbation
Association: gene-drug perturbation associations by differential expression of gene following drug perturbation
Measurement: gene expression by RNA-seq

Increased expression (100):
NDRG1, CXCL8, EGFR, CANX, ERRFI1, HSPA5, DGKD, AKAP12, FNDC3B, STC1, TTC3, HSP90AB1, GOLGB1, COL6A3, ASPH, TRIO, DST, SBF2, ATP13A3, CALD1, CLTC, NAMPT, MACF1, COPB1, COPA,
LOX, KCNMA1, MYH9, SAMD4A, VMP1, HDAC9, SMAD3, SPAG9, CADM1, IGF2BP3, ANKRD17, FNIP1, SRP54, P4HA1, ZCCHC7, HELZ, ANO6, GFPT1, ITGA2, HSP90B1, LMAN1, ELL2, ETS1, HUWE1, MBD5,
LOXL2, PMM2, MAP4K4, PABPC1, AP3B1, RASA2, PJA2, TMEM39A, GOLGA4, ANKIB1, AHNAK, TNKS, FAM13A, PPFIBP1, COG6, CLINT1, BACE2, USP9Y, MORF4L2, SEC24D, LCORL, ATM, YEATS2, CNOT2, PYGL,
SEC31A, MAST4, RAB1A, ANKRD28, LRRC49, COG5, HDLBP, SCFD1, TMF1, EXT1, TMEM263, UACA, ZNF841, NBEAL1, RARS1, COL5A1, ZNF638, MSN, USP34, NEDD4L, SEC23A, HYCC1, AVL9, DOCK5, LPP

Decreased expression (100):
GAPDH, IGFBP3, TMSB10, VIM, MT2A, NALF1, FN1, RPS6, HLA-B, FTL, RPL35A, PTMA, RPLP1, RPS8, TPT1, B2M, HLA-A, ZC3HAV1, RPLP2, RPS19, RPL37A, RPL23, IGFBP5, RPL9, POTEF,
RPL34, TGFBI, TIMP1, RPL28, GRB10, ACTG1, RPS13, RPS27, RPS25, RPL36, S100A10, RPL31, IGF2, SEC61G, RPL12, RPS16, YBX1, WSB1, CBX3, S100A9, LGALS1, RPS17, RPS23, RPS11, PDE4D,
LMNA, EGR1, RPL11, FTH1, NLGN1, CLMP, RPL37, HSP90AA1, RPL19, DEK, SH3BGRL3, RPS12, RPL17-C18orf32, HMGA1, PFN1, PRSS23, RPL35, SERPINE2, RPS20, NAALADL2, S100A6, HLA-C, RPS29, RPS24, BMPR2,
CYB5R3, RACK1, KCNQ5, RPS14, HMGB1, EDIL3, ENO2, PLOD1, RPL26, RPS3, UBA52, RPS21, RPL5, AHR, P4HB, NAP1L1, PABPN1, CD55, GDF15, RPL36A, TIMP3, PSD3, YWHAB, SNED1, RPS4X

Set: Fingolimod (hydrochloride)_H4
Fingolimod (hydrochloride) perturbation in H4 cell line (Tahoe Therapeutics)
